# DAZAP1

Organism: Homo sapiens
Source: CM4AI KOLF21J CRISPRi Gene Perturbation Atlas, Harmonizome

Up-regulated genes (310):
FGR DCDC2B HTRA4 SLC12A3 PSKH2 TMTC3 H2AC25 HOMER2 CCR6 FHIT GAL HORMAD2 COX6A2 DPF2 CHCHD10 INHBB CXCL16 MAGED4 PRCD FSCN2 WNT2 PDE3A EEF2 FPR2 PCDHB16
TMED8 PDE7B KCNN3 IGFL3 AASS NRSN1 SLITRK1 ZNF33B GZMM TRPV6 ARL2BP SLCO1C1 DCTN2 GPR61 CCNI2 SPATA31H1 RIMS1 CGB7 CETP MSLN H4C14 APEH CFI CAPN14 VCX3A
GML TRO MOV10L1 SMCO3 OR2A25 HTD2 CRYBG1 ELOVL5 MRFAP1 EDIL3 UCP1 PCDHGC4 GPR179 SUB1 NLRP14 OR2AG2 NR2C2AP TM7SF3 CD47 CEP295NL SCARA5 MPO CAMKV LPCAT1 SLC5A7
ONECUT2 NUDT15 DNMT3L COL20A1 CLIP4 CTSF NLRP10 CD274 DRAXIN ETNPPL CHST9 RPL34 DAW1 SCNN1G GARIN1A CDKN2A SORBS2 STK32C SLC45A2 CALML4 NPAP1 PLAAT2 RSPH10B2 KCMF1 HELT
HLA-DPA1 ARHGAP10 DNAAF1 DBNDD2 CLDN9 MAMDC4 DIO2 KLK4 TRIML2 GSC2 CH25H S100A4 ESPNL RFX8 CFAP107 HEPN1 FNDC1 OPN3 TBC1D3B PPA1 PLPP1 RHCG OR1B1 RPL15 CRYBB2
PRMT8 SMAGP CD48 HMBS NRGN IRX1 GADL1 OR2D3 NPM1 LRRN4CL CC2D2A ZNF678 HSP90AB1 ANKRD30A KNSTRN LNX1 POMGNT1 UNC79 GBP3 PON3 CPVL DPCD FLT1 RINL PIGN
SIRPD OR9Q1 SIGLEC1 USP26 S100G SERPINE2 OR4D2 SERPINE1 IRX5 TBATA SEPTIN14 ARPC5 EYS OR4F17 NIPAL4 CXorf58 C1QTNF9 GP1BB RASSF6 WNT11 FOXQ1 GRM5 PDZD4 ACTA2 CRYBA1
NFILZ SERPINB8 CCDC27 STARD6 MCRIP2 DEFB108B SPMAP1 CACNA1S LTA GABRD TUBB3 SORCS3 RNASE6 PKIB RGS6 RIPOR2 MTNR1B TMEM238L CALR3 LY6K TCHH SIGLECL1 NMUR2 IGFN1 SLC25A11
APOBEC4 ULBP3 PCNX2 TNS4 WDR36 NMBR SPINK9 KCNA2 SH3RF3 RPUSD2 PLEK2 TMEM215 BMPR1A NOTUM CYP4Z1 CADM2 XAF1 LRRC31 GCSAM PLXNA1 RFLNB UBE2W P2RX1 MEAF6 ASPA
TAS1R1 AVPR1A GALR2 MMP12 DDN C1QL3 TSPAN1 CDC34 SRRM3 ATOH7 MYLK2 RNF168 GNGT1 MKNK1 HSPA6 UBE2F AZIN2 NOG SPEGNB ISL1 NEBL CCT7 SOST TPRG1L CABP5
OR52I2 APEX1 PENK DHX29 CFAP157 DRC1 SCPPPQ1 UXS1 CCR3 MSX1 PCDHA7 NAV3 SYT1 AMBP CHI3L2 NEUROG1 LRP2 RPL13 MORN5 ADH1A RPAP2 DNAI2 GLIPR1 HNRNPA0 IRF8
HNRNPL PADI1 PRDM16 SPAG6 PHOSPHO1 TMEM86A PIWIL3 ZNF518A COL27A1 MOB3A CLUL1 EID1 C1orf141 CHRM1 CD24 AQP1 IFI27L2 OSTN WNT4 HNRNPA1L3 GJA3 RPL37 CNR2 TTC29 POFUT2
TAF7L SLX4IP TM9SF3 PLAAT3 CORO6 FGF16 SLC22A13 SPAG8 LRRC15 C5AR2
